Organism: Homo sapiens
Source: Harmonizome dataset Carcinogenome Chemical Perturbation Carcinogenicity Signatures
Set type: small molecule perturbation
Association: gene-small molecule perturbation associations by differential expression of gene following small molecule perturbation
Measurement: gene expression by L1000 assay

Increased expression (22):
MAP7, MLLT11, E2F2, DYNLT3, CBR3, HEBP1, BLMH, INPP4B, CLPX, PPARG, GSTZ1, CHMP6, GPER1, STXBP1, SORBS3, PHKA1, SOCS2, CCL2, HLA-DMA, CYCS, PRSS3, CCNF

Decreased expression (19):
- CASP7 (caspase 7)
- TLR4 (toll like receptor 4)
- LDHD (lactate dehydrogenase D)
- HERPUD1 (homocysteine inducible ER protein with ubiquitin like domain 1)
- ZNF586 (zinc finger protein 586)
- IARS2 (isoleucyl-tRNA synthetase 2, mitochondrial)
- CHMP4B (charged multivesicular body protein 4B)
- CSK (C-terminal Src kinase)
- TLCD3A (TLC domain containing 3A)
- ERC2 (ELKS/RAB6-interacting/CAST family member 2)
- FBXL12 (F-box and leucine rich repeat protein 12)
- OXA1L (OXA1L mitochondrial inner membrane insertase)
- RPS5 (ribosomal protein S5)
- PCNA (proliferating cell nuclear antigen)
- BDH1 (3-hydroxybutyrate dehydrogenase 1)
- ZMIZ1 (zinc finger MIZ-type containing 1)
- HEATR1 (HEAT repeat containing 1)
- TRIB3 (tribbles pseudokinase 3)
- ILK (integrin linked kinase)

Gene set: CRCGN009_HEPG2_24H:N01
theophylline 40.4 um perturbation at 24 h in HEPG2 (Carcinogenome)
